Organism: Homo sapiens
Source: CM4AI KOLF21J CRISPRi Gene Perturbation Atlas, Harmonizome

Up-regulated genes (265):
ABCD2, ABCG8, ADAM17, ADCY8, ADGRV1, AKR1D1, ALOX15, ALOX15B, ANGPTL5, ANGPTL8, ARHGAP44, ARLN, ARMH1, ASPG, ASTL, ATP6V1E1, BCO1, BHLHA15, BIRC3, BSG, C11orf16, C11orf91, C18orf63, C1QL3, C2CD4A,
CAMK2N1, CAV3, CCDC190, CCL24, CCNC, CDH13, CERKL, CFAP99, CFL2, CHD9, CLCA4, CLUL1, CMTM5, COX7B2, CP, CRIM1, CSNK2A3, CST4, CTSS, CXCL16, CXorf65, CYP1A1, DDAH2, DGLUCY, DND1,
DPCD, DSC1, DUSP26, DYDC2, DYNC2I1, ECM1, EDAR, EEF1G, ELOVL3, EMB, EMC4, ENKUR, ENTPD3, ESRRB, ESYT2, FAM209A, FBXO40, FGFBP2, FIGN, FTL, GAD1, GALR3, GATA3, GMCL1, GMNC,
GOLGA4, GOLGA8O, GPR12, GPR179, GPR63, GRIN2C, GUCY2D, GZMM, H4C11, HAPLN3, HLA-DQA2, HMGA2, HNF4A, HPR, HSD17B13, HTR3E, IBSP, IDI2, IFITM10, IKZF3, IL22RA1, IPCEF1, IRF5, IRX1, ITGA7,
ITGB1BP2, KCNA5, KCNH8, KCNJ9, KDSR, KLK5, LARGE1, LARS2, LCP2, LOC107986768, LRRC32, LRRC74A, LSMEM1, LSP1, LYPLA1, MACROD2, MAFG, MAG, MEIOSIN, MEOX1, MEPE, MGAT4C, MIA, MIXL1, MS4A13,
MS4A15, MYF6, MYPOP, NAALADL2, NBN, NEU4, NHERF4, NIPAL4, NOTO, NPFFR2, NPIPB8, NPPC, NQO1, NUTM2D, NYAP2, OAS1, ODF4, OLIG3, OOEP, OPN1SW, OR13A1, OR1A1, OR51B2, OR56B2, P2RX2,
PAX3, PCDHA13, PCDHGA2, PCDHGA4, PEX1, PGC, PGLYRP2, PIP4P2, PITX2, PKDREJ, PLA2G4E, PLCD4, PLEKHG5, PLIN1, POPDC2, PPP1R3D, PRDM4, PRG2, PRG4, PRKG1, PRR18, PRRC2C, PRRT4, PRSS33, PRTN3,
PTPN4, PTPRM, PVRIG, PZP, RAB17, RAB19, RAD51B, RASL10A, RBM33, RGPD3, RHEX, RIPPLY2, RNF151, RPS20, S100B, SAA4, SART3, SAT2, SBK2, SDR9C7, SEMA3E, SENP2, SERPINA10, SH2D6, SIX2,
SLC25A31, SLC25A45, SLC26A9, SLC39A1, SLC4A1, SLC67A1, SLC6A4, SMIM14, SMLR1, SNAI2, SNCA, SNTA1, SORBS3, SPEF1, SPINK6, SPINT4, SSC4D, STMN4, STX16, SULT1C3, SYNPO2L, SYT15, TBX5, TCF21, THEMIS2,
THSD8, TICAM1, TM6SF1, TMEM100, TMEM132C, TMEM150B, TMEM219, TMSB15C, TPBGL, TRAF3IP3, TRIM24, TRPA1, TRPM2, TSPO, TTC29, UGT1A6, UNC13C, UPK3B, UST, UTS2, UTS2R, VAV1, VPS13C, WASHC4, WDR93,
WEE2, WNT7A, XCL1, ZC2HC1B, ZFP41, ZFP62, ZFYVE16, ZIC4, ZKSCAN5, ZNF273, ZNF385A, ZNF594, ZNF662, ZNF721, ZNF792

Silenced gene: NDUFB10
